Gene list: Glasdegib_LS 180
Species: Homo sapiens
Database: Harmonizome dataset Tahoe Therapeutics Tahoe 100M Perturbation Atlas
Description: Glasdegib perturbation in LS 180 cell line (Tahoe Therapeutics)
Set type: drug perturbation
Association: gene-drug perturbation associations by differential expression of gene following drug perturbation
Measurement: gene expression by RNA-seq

Increased expression (100):
EREG, FAM13A, HSP90AB1, PRELID2, OGA, KDM3A, GOLGA4, FLNB, FAT1, HSP90AA1, MBNL2, ENO1, ZFAND3, NPM1, DSPP, AHNAK, BZW1, KIF5B, EIF3A, HSP90B1, HSPD1, EIF4B, TAF1D, RPS12, TMSB4X,
PRRC2C, YWHAE, PPP2R2A, PTPRR, ASPH, ONECUT3, KRT18, GPRC5A, BTBD9, SLCO1B3, CCNY, LUC7L3, MYL6, P4HA1, KLF5, ARHGAP21, AFDN, ZC3H11A, TNKS, LMO7, PTMA, RBM39, RPL3, EHF, KTN1,
MDM2, CTNNA1, TPM3, ANKRD11, HNRNPU, RPS6, ANXA2, KDM2A, HSPA8, ARHGAP5, NPSR1, HSD17B12, AP2B1, MED13L, MATR3, TAF15, UBR4, TMF1, NEK7, RPS2, KRT8, TTC3, KMT2C, HNRNPA1, SPRED1,
HNRNPR, ERRFI1, WDR45B, PNISR, DIAPH1, NCKAP1, BBX, EPCAM, ANLN, TPM4, SMG7, TAF1, CTNNB1, UACA, EEF1A1, MYOF, DNAJC5, SRRM2, SET, PNN, NAP1L1, DSCAM, AGAP1, CDC42BPA, TPD52

Decreased expression (100):
GAPDH SLC12A2 CD55 VCL NDRG1 PHLDA1 FTL MYO1E TMSB10 RPL35A MUC6 FTH1 GMDS HMGA1 TXNIP LOC112694756 LOC102724023 EGR1 ATP2B1 MUC5AC RPLP0 FOS RPS19 JUN MBNL1
GPHN RPL8 PDLIM5 RPLP1 LRCH1 LAMA4 CLDN7 MUC13 PFN1 TSC22D2 CLDN4 HERPUD1 TRIM2 HILPDA RPL36 GSTP1 SAMD5 TNFRSF21 EXT1 FHL2 MT1X LGALS4 RAB7A RPL34 EEF1G
PABPC1 PPDPF S100A9 TPT1 MED13 NALF1 JMJD1C MECOM GRIN2B VDAC1 PTPRK CACNB2 MUC17 RAB10 TNS4 RBPJ TAGLN2 RPL12 ABR P4HB TSC22D1 RPS13 ITPR2 MAML3 NR4A2
UQCRB RPL32 RPL31 ADIPOR2 PRSS3 TJP1 AREG BAIAP2L1 FHIT SNTB1 COX6A1 EFNB2 BSG MACC1 HSPG2 GAREM1 TCF7L2 RPL27A NCOA7 MAGT1 TPI1 PIGR DDIT3 SLC25A5 FBXO11
